Organism: Homo sapiens
Source: Harmonizome dataset Tahoe Therapeutics Tahoe 100M Perturbation Atlas
Set type: drug perturbation
Association: gene-drug perturbation associations by differential expression of gene following drug perturbation
Measurement: gene expression by RNA-seq

Increased expression (100):
COL6A3, IGFBP3, ERRFI1, MYH9, TGFBI, FN1, NRXN3, TRIO, SOD2, LOC112694756, HYCC1, HSPA5, HSP90B1, SEMA5A, FTH1, KCNMA1, COL6A2, COL5A1, GBE1, ZSWIM6, FAM13A, ITGA5, RABGEF1, SPTBN1, PLOD2,
FNDC3B, ANO6, ARRDC3, LOXL2, CDH13, RUNX1, EGFR, SLC2A1, AHNAK, SLC6A6, FNIP1, HDLBP, ARB2A, TTC3, PRELID2, ZBTB20, CADM1, CD44, SLC4A7, VEGFC, FLNA, SDC4, KYNU, MACF1, PAG1,
CA12, PLEC, DPYD, CANX, WNT5A, NDRG1, ITGA2, HUWE1, ITPR1, PGM3, SEC24D, LRRFIP1, ECE1, LIMS1, YEATS2, SLC39A14, SHB, HIVEP2, MYSM1, GFPT2, AVL9, GOLGB1, PFKFB4, PSD3, PTGES2,
CSNK1A1, SLC41A2, ALK, P4HA2, PHC3, EDIL3, EXT1, CALR, SERINC1, LAMB1, ITPR3, ETS1, TNIP1, UBN2, ZMIZ1, BHLHE40, BACE2, CTSB, AGPAT4, EIF4H, SLC35F5, ELL2, MAML2, KIRREL1, COG5

Decreased expression (100):
- MT2A (metallothionein 2A)
- GAPDH (glyceraldehyde-3-phosphate dehydrogenase)
- TMSB10 (thymosin beta 10)
- HLA-B (major histocompatibility complex, class I, B)
- B2M (beta-2-microglobulin)
- VIM (vimentin)
- SPARC (secreted protein acidic and cysteine rich)
- COL1A2 (collagen type I alpha 2 chain)
- PTMA (prothymosin alpha)
- FTL (ferritin light chain)
- TMEM158 (transmembrane protein 158)
- SERPINE1 (serpin family E member 1)
- RTN4 (reticulon 4)
- COL1A1 (collagen type I alpha 1 chain)
- AKAP12 (A-kinase anchoring protein 12)
- LGALS1 (galectin 1)
- ENO1 (enolase 1)
- TPT1 (tumor protein, translationally-controlled 1)
- HLA-C (major histocompatibility complex, class I, C)
- RPS6 (ribosomal protein S6)
- SERPINE2 (serpin family E member 2)
- ACTG1 (actin gamma 1)
- S100A6 (S100 calcium binding protein A6)
- HSP90AA1 (heat shock protein 90 alpha family class A member 1)
- RPLP1 (ribosomal protein lateral stalk subunit P1)
- HSP90AB1 (heat shock protein 90 alpha family class B member 1)
- RPL37A (ribosomal protein L37a)
- MARCKS (myristoylated alanine rich protein kinase C substrate)
- TFPI (tissue factor pathway inhibitor)
- RPL11 (ribosomal protein L11)
- CAVIN1 (caveolae associated protein 1)
- RPS12 (ribosomal protein S12)
- ADAM9 (ADAM metallopeptidase domain 9)
- TPM4 (tropomyosin 4)
- MAP1B (microtubule associated protein 1B)
- INHBA (inhibin subunit beta A)
- PRRC2C (proline rich coiled-coil 2C)
- NFAT5 (nuclear factor of activated T cells 5)
- UBE2D3 (ubiquitin conjugating enzyme E2 D3)
- VCL (vinculin)
- RPL19 (ribosomal protein L19)
- UBC (ubiquitin C)
- TIMP3 (TIMP metallopeptidase inhibitor 3)
- TIMP1 (TIMP metallopeptidase inhibitor 1)
- ZMYND8 (zinc finger MYND-type containing 8)
- RBPJ (recombination signal binding protein for immunoglobulin kappa J region)
- NUCKS1 (nuclear casein kinase and cyclin dependent kinase substrate 1)
- PDIA3 (protein disulfide isomerase family A member 3)
- CD63 (CD63 molecule)
- ARPC2 (actin related protein 2/3 complex subunit 2)
- EGR1 (early growth response 1)
- IL6 (interleukin 6)
- GPC6 (glypican 6)
- IGFBP7 (insulin like growth factor binding protein 7)
- PABPC1 (poly(A) binding protein cytoplasmic 1)
- RPL12 (ribosomal protein L12)
- S100A10 (S100 calcium binding protein A10)
- PDE10A (phosphodiesterase 10A)
- WAC (WW domain containing adaptor with coiled-coil)
- RBM39 (RNA binding motif protein 39)
- CYP1B1 (cytochrome P450 family 1 subfamily B member 1)
- CALM1 (calmodulin 1)
- PHLDA1 (pleckstrin homology like domain family A member 1)
- PFN1 (profilin 1)
- RPL35A (ribosomal protein L35a)
- PNRC1 (proline rich nuclear receptor coactivator 1)
- MAP4K5 (mitogen-activated protein kinase kinase kinase kinase 5)
- TPI1 (triosephosphate isomerase 1)
- YWHAB (tyrosine 3-monooxygenase/tryptophan 5-monooxygenase activation protein beta)
- POTEF (POTE ankyrin domain family member F)
- AKAP13 (A-kinase anchoring protein 13)
- H3-3B (H3.3 histone B)
- CD55 (CD55 molecule (Cromer blood group))
- RNF213 (ring finger protein 213)
- RPL28 (ribosomal protein L28)
- PI3 (peptidase inhibitor 3)
- CHCHD2 (coiled-coil-helix-coiled-coil-helix domain containing 2)
- CALM2 (calmodulin 2)
- ALCAM (activated leukocyte cell adhesion molecule)
- RPS8 (ribosomal protein S8)
- KLF7 (KLF transcription factor 7)
- ZFP36L1 (ZFP36 like 1 zinc finger CCCH-type)
- DEK (DEK proto-oncogene)
- BBX (BBX high mobility group box domain containing)
- ZNF292 (zinc finger protein 292)
- RPS16 (ribosomal protein S16)
- NEK7 (NIMA related kinase 7)
- SLPI (secretory leukocyte peptidase inhibitor)
- ADAM10 (ADAM metallopeptidase domain 10)
- RPS19 (ribosomal protein S19)
- PTBP3 (polypyrimidine tract binding protein 3)
- GNAS (GNAS complex locus)
- TAGLN2 (transgelin 2)
- NUP58 (nucleoporin 58)
- RPL36 (ribosomal protein L36)
- GARS1 (glycyl-tRNA synthetase 1)
- LUC7L3 (LUC7 like 3 pre-mRNA splicing factor)
- SEPTIN7 (septin 7)
- WDR45B (WD repeat domain 45B)
- S100A9 (S100 calcium binding protein A9)

Gene list: Tucatinib_SW 1088
Tucatinib perturbation in SW 1088 cell line (Tahoe Therapeutics)
